Organism: Homo sapiens
Source: Harmonizome dataset Carcinogenome Chemical Perturbation Carcinogenicity Signatures
Set type: small molecule perturbation
Association: gene-small molecule perturbation associations by differential expression of gene following small molecule perturbation
Measurement: gene expression by L1000 assay

Increased expression (40):
P4HTM, BACE2, RPL39L, RRS1, LCN2, HEBP1, E2F2, ATP11B, PRR15L, PLCB3, NR3C1, NFIL3, NOTCH1, LYN, UBQLN2, GPATCH8, CHMP6, MLLT11, EPHB2, NOSIP, NR1H2, PLSCR1, ABCC5, DIPK1A, INPP4B,
HLA-DMA, PRKCH, MAMLD1, ABHD6, CYCS, GSTZ1, CHN1, LOC122526780, TBXA2R, ZFP36, TPD52L2, SH3D19, ALS2CL, CORO1A, SOCS2

Decreased expression (18):
- IARS2 (isoleucyl-tRNA synthetase 2, mitochondrial)
- PCNA (proliferating cell nuclear antigen)
- CCNB2 (cyclin B2)
- TLR4 (toll like receptor 4)
- KDM3A (lysine demethylase 3A)
- THAP11 (THAP domain containing 11)
- OXA1L (OXA1L mitochondrial inner membrane insertase)
- CCDC86 (coiled-coil domain containing 86)
- ZNF586 (zinc finger protein 586)
- GNAS (GNAS complex locus)
- MAP4K4 (mitogen-activated protein kinase kinase kinase kinase 4)
- HERPUD1 (homocysteine inducible ER protein with ubiquitin like domain 1)
- LDHD (lactate dehydrogenase D)
- RFC2 (replication factor C subunit 2)
- RFWD3 (ring finger and WD repeat domain 3)
- BIRC2 (baculoviral IAP repeat containing 2)
- TM9SF2 (transmembrane 9 superfamily member 2)
- CASP7 (caspase 7)

Gene list: CRCGN009_HEPG2_24H:J22
disodium 2-({4-[ethyl(3-sulfonatobenzyl)amino]phenyl}{4-[ethyl(3-sulfonatobenzyl)iminio]-2,5-cyclohexadien-1-ylidene}methyl)benzenesulfonate 2.59 um perturbation at 24 h in HEPG2 (Carcinogenome)
